Organism: Homo sapiens
Source: Harmonizome dataset CMAP Signatures of Differentially Expressed Genes for Small Molecules
Set type: small molecule perturbation
Association: gene-small molecule associations by differential expression of gene following small molecule perturbation
Measurement: gene expression by microarray

Increased expression (97):
- CAPN15 (calpain 15)
- RIN3 (Ras and Rab interactor 3)
- SEC24A (SEC24 homolog A, COPII component)
- DOK5 (docking protein 5)
- CYP3A4 (cytochrome P450 family 3 subfamily A member 4)
- GLIPR1 (GLI pathogenesis related 1)
- DCAF15 (DDB1 and CUL4 associated factor 15)
- CSNK1E (casein kinase 1 epsilon)
- MYOF (myoferlin)
- UBE3A (ubiquitin protein ligase E3A)
- SCARB1 (scavenger receptor class B member 1)
- TFAP4 (transcription factor AP-4)
- SCAI (suppressor of cancer cell invasion)
- PPM1F (protein phosphatase, Mg2+/Mn2+ dependent 1F)
- ACOX1 (acyl-CoA oxidase 1)
- IDS (iduronate 2-sulfatase)
- SLC22A14 (solute carrier family 22 member 14)
- CRYL1 (crystallin lambda 1)
- OCEL1 (occludin/ELL domain containing 1)
- UBE2O (ubiquitin conjugating enzyme E2 O)
- CLGN (calmegin)
- HILPDA (hypoxia inducible lipid droplet associated)
- RBM7 (RNA binding motif protein 7)
- MTERF4 (mitochondrial transcription termination factor 4)
- RNF2 (ring finger protein 2)
- ZNF710 (zinc finger protein 710)
- ERCC4 (ERCC excision repair 4, endonuclease catalytic subunit)
- OR1D2 (olfactory receptor family 1 subfamily D member 2)
- EPS15L1 (epidermal growth factor receptor pathway substrate 15 like 1)
- GARRE1 (granule associated Rac and RHOG effector 1)
- SPTAN1 (spectrin alpha, non-erythrocytic 1)
- ARHGAP44 (Rho GTPase activating protein 44)
- SLC2A5 (solute carrier family 2 member 5)
- ZEB1 (zinc finger E-box binding homeobox 1)
- SERPINE2 (serpin family E member 2)
- MED28 (mediator complex subunit 28)
- UBE2NL (ubiquitin conjugating enzyme E2 N like (gene/pseudogene))
- IFITM3 (interferon induced transmembrane protein 3)
- BICRAL (BICRA like chromatin remodeling complex associated protein)
- FLJ42627 (uncharacterized LOC645644)
- MUC1 (mucin 1, cell surface associated)
- MAP3K7CL (MAP3K7 C-terminal like)
- TRAF1 (TNF receptor associated factor 1)
- ZNF215 (zinc finger protein 215)
- STBD1 (starch binding domain 1)
- EXOC7 (exocyst complex component 7)
- CAPN3 (calpain 3)
- CCNT1 (cyclin T1)
- BAG4 (BAG cochaperone 4)
- RNFT1 (ring finger protein, transmembrane 1)
- RAD54L2 (RAD54 like 2)
- ST14 (ST14 transmembrane serine protease matriptase)
- PPP1R7 (protein phosphatase 1 regulatory subunit 7)
- PTK2B (protein tyrosine kinase 2 beta)
- SAPCD1 (suppressor APC domain containing 1)
- VCPIP1 (valosin containing protein interacting protein 1)
- SVIL (supervillin)
- MTUS1 (microtubule associated scaffold protein 1)
- BTRC (beta-transducin repeat containing E3 ubiquitin protein ligase)
- CYB561 (cytochrome b561)
- FLII (FLII actin remodeling protein)
- RNASEL (ribonuclease L)
- RBFOX1 (RNA binding fox-1 homolog 1)
- VCPKMT (valosin containing protein lysine methyltransferase)
- EPOR (erythropoietin receptor)
- FAS (Fas cell surface death receptor)
- RBFOX2 (RNA binding fox-1 homolog 2)
- EXD2 (exonuclease 3'-5' domain containing 2)
- PLIN2 (perilipin 2)
- ZNF609 (zinc finger protein 609)
- ATP1B1 (ATPase Na+/K+ transporting subunit beta 1)
- LILRB3 (leukocyte immunoglobulin like receptor B3)
- BIK (BCL2 interacting killer)
- DTNA (dystrobrevin alpha)
- CLN8 (CLN8 transmembrane ER and ERGIC protein)
- PARG (poly(ADP-ribose) glycohydrolase)
- PHC2 (polyhomeotic homolog 2)
- RECQL5 (RecQ like helicase 5)
- PPP3R1 (protein phosphatase 3 regulatory subunit B, alpha)
- SFTPC (surfactant protein C)
- PDLIM7 (PDZ and LIM domain 7)
- RHOB (ras homolog family member B)
- ACACB (acetyl-CoA carboxylase beta)
- INTS15 (integrator complex subunit 15)
- SYNGR1 (synaptogyrin 1)
- AMFR (autocrine motility factor receptor)
- WDR45 (WD repeat domain 45)
- KRIT1 (KRIT1 ankyrin repeat containing)
- ABHD6 (abhydrolase domain containing 6, acylglycerol lipase)
- HAUS6 (HAUS augmin like complex subunit 6)
- PARD3 (par-3 family cell polarity regulator)
- SULT1A2 (sulfotransferase family 1A member 2)
- TMCC1 (transmembrane and coiled-coil domain family 1)
- LOC157562
- HIF1AN (hypoxia inducible factor 1 subunit alpha inhibitor)
- AKR7A3 (aldo-keto reductase family 7 member A3)
- TRIM68 (tripartite motif containing 68)

Decreased expression (100):
- KRI1 (KRI1 homolog)
- MYO5C (myosin VC)
- NAGPA (N-acetylglucosamine-1-phosphodiester alpha-N-acetylglucosaminidase)
- SMA4
- TRABD (TraB domain containing)
- DOK1 (docking protein 1)
- LIMD2 (LIM domain containing 2)
- APH1B (aph-1B gamma-secretase subunit)
- ETV4 (ETS variant transcription factor 4)
- ADA2 (adenosine deaminase 2)
- HDAC3 (histone deacetylase 3)
- ZBED8 (zinc finger BED-type containing 8)
- AGO4 (argonaute RISC component 4)
- CNR2 (cannabinoid receptor 2)
- C5AR1 (complement C5a receptor 1)
- APOBR (apolipoprotein B receptor)
- VSIG4 (V-set and immunoglobulin domain containing 4)
- LPAR6 (lysophosphatidic acid receptor 6)
- CHMP1A (charged multivesicular body protein 1A)
- KAT2A (lysine acetyltransferase 2A)
- TRMU (tRNA mitochondrial 2-thiouridylase)
- THBS3 (thrombospondin 3)
- PRR4 (proline rich 4)
- ELP3 (elongator acetyltransferase complex subunit 3)
- TBXAS1 (thromboxane A synthase 1)
- POLH (DNA polymerase eta)
- NT5M (5',3'-nucleotidase, mitochondrial)
- TLCD3A (TLC domain containing 3A)
- RFNG (RFNG O-fucosylpeptide 3-beta-N-acetylglucosaminyltransferase)
- RAC3 (Rac family small GTPase 3)
- GAMT (guanidinoacetate N-methyltransferase)
- ERCC2 (ERCC excision repair 2, TFIIH core complex helicase subunit)
- ZC3H3 (zinc finger CCCH-type containing 3)
- RNF25 (ring finger protein 25)
- TSPAN32 (tetraspanin 32)
- ERI3 (ERI1 exoribonuclease family member 3)
- DHX35 (DEAH-box helicase 35)
- ZNF862 (zinc finger protein 862)
- CD101 (CD101 molecule)
- TCTN2 (tectonic family member 2)
- MICAL3 (microtubule associated monooxygenase, calponin and LIM domain containing 3)
- PAQR4 (progestin and adipoQ receptor family member 4)
- MDM4 (MDM4 regulator of p53)
- TNFSF9 (TNF superfamily member 9)
- GRWD1 (glutamate rich WD repeat containing 1)
- ZMAT5 (zinc finger matrin-type 5)
- FAM86B1 (family with sequence similarity 86 member B1 (gene/pseudogene))
- NT5C (5', 3'-nucleotidase, cytosolic)
- NPDC1 (neural proliferation, differentiation and control 1)
- EEF2KMT (eukaryotic elongation factor 2 lysine methyltransferase)
- OSGEPL1 (O-sialoglycoprotein endopeptidase like 1)
- ZNF580 (zinc finger protein 580)
- CDK3 (cyclin dependent kinase 3)
- TRIM25 (tripartite motif containing 25)
- KIF20A (kinesin family member 20A)
- A1CF (APOBEC1 complementation factor)
- DNAL4 (dynein axonemal light chain 4)
- SCYL2 (SCY1 like pseudokinase 2)
- YARS2 (tyrosyl-tRNA synthetase 2)
- DHRS3 (dehydrogenase/reductase 3)
- AMIGO2 (adhesion molecule with Ig like domain 2)
- WDR46 (WD repeat domain 46)
- ADORA3 (adenosine A3 receptor)
- SERTAD3 (SERTA domain containing 3)
- DNAJC1 (DnaJ heat shock protein family (Hsp40) member C1)
- CLCF1 (cardiotrophin like cytokine factor 1)
- ERN2 (endoplasmic reticulum to nucleus signaling 2)
- TBC1D17 (TBC1 domain family member 17)
- CPNE1 (copine 1)
- EPHB6 (EPH receptor B6)
- CD52 (CD52 molecule)
- VASH1 (vasohibin 1)
- BTBD18 (BTB domain containing 18)
- S1PR4 (sphingosine-1-phosphate receptor 4)
- SAMD9 (sterile alpha motif domain containing 9)
- PITPNM1 (phosphatidylinositol transfer protein membrane associated 1)
- HERC6 (HECT and RLD domain containing E3 ubiquitin protein ligase family member 6)
- ACVR2B (activin A receptor type 2B)
- HTT (huntingtin)
- KMT5A (lysine methyltransferase 5A)
- GALE (UDP-galactose-4-epimerase)
- GTF2I (general transcription factor IIi)
- UBQLN4 (ubiquilin 4)
- TGFBRAP1 (transforming growth factor beta receptor associated protein 1)
- TNRC6B (trinucleotide repeat containing adaptor 6B)
- DYRK4 (dual specificity tyrosine phosphorylation regulated kinase 4)
- TMEM53 (transmembrane protein 53)
- ANTKMT (adenine nucleotide translocase lysine methyltransferase)
- TTPAL (alpha tocopherol transfer protein like)
- DEAF1 (DEAF1 transcription factor)
- NOL12 (nucleolar protein 12)
- TKFC (triokinase and FMN cyclase)
- SARS2 (seryl-tRNA synthetase 2, mitochondrial)
- RNF122 (ring finger protein 122)
- MAFB (MAF bZIP transcription factor B)
- TBL3 (transducin beta like 3)
- TIMM10B (translocase of inner mitochondrial membrane 10B)
- ECSIT (ECSIT signaling integrator)
- DDX54 (DEAD-box helicase 54)
- GNL1 (G protein nucleolar 1)

Gene set: carbarsone-1313
